ITPR3 knockdown 96h MCF7
Homo sapiens, Enrichr library L1000 Kinase and GPCR Perturbations

Set type: genes differentially expressed after knockdown, knockout, mutation or overexpression of the named gene
Resource: https://clue.io/

Up-regulated or higher (300):
GABRQ, IFT74, UCP3, ARFGAP3, SSTR3, RPP40, DGCR6L, SPAG11B, IQCK, PIGO, ZNF324B, LILRB5, MYH14, DISC1, INTS1, NRG2, ERN1, ZBTB43, NBR2, UNKL, MYO1D, NTN1, B9D2, C11orf16, NSG2,
LOC157627, DAXX, SUZ12P1, BHMT, GRK5, RBFOX2, MTMR14, ARF6, BTN2A3P, AKT2, LOC440792, LNPEP, TNRC6B, NOS1, SIGLEC1, ACOT8, KCNIP2, RRN3P1, CLDN3, PLXNB1, BTNL2, RGS11, ADRB2, EIF2B3, MLLT10,
KIR3DL3, DRD2, SNRPA1, IKBKG, EIF3M, ALX3, VEZT, HACL2, SOCS1, KDM5C, ZNF451, SKIC8, SETDB1, SIRPG, HTR4, TMEM87A, CLSPN, DCAF13, VAV3, EIF4A1, UFC1, FLT3, USP22, OR2H1, ANKLE2,
ERICH1, SLC1A7, GABRB1, MAU2, SSBP3, FRMD1, APOL5, PLXNB2, RRP9, WDR73, SGCD, ZNF518A, SOAT2, PRKAG2, VGLL3, GJD2, ERGIC3, CFAP298, CNOT4, LYPLA1, HHIPL2, RAB20, KCMF1, CANT1, EPS15L1,
TRAP1, OR1F2P, ASCL3, INTS3, GRIN1, CHAT, FGF23, GNAI1, SH3BP5, CST5, TRPC2, SHBG, LMX1B, GTPBP4, DIS3, PAICS, PLS1, BMP10, EOLA2, MPP2, LYPLA2P1, NSUN3, HMGCR, PDE1C, DNAJC17,
ST6GAL1, CYLD, NRSN2, CSTF2, MC3R, KCNK13, BICDL1, EDA, ENAH, SNORA21, GOLGB1, SUPT5H, POLR3E, APOC4, APOOL, RPLP0, SPP1, POFUT1, CDK5RAP2, FRAS1, DNAAF5, TBC1D2B, STRAP, DNAH7, UBE3B,
TRPV5, DKC1, CIDEA, KLHL28, ZNF384, CPSF1, PDYN, DRC4, ZNF44, MTHFR, SRP54, CDKAL1, DIAPH1, DALRD3, MED23, GPR173, KDM5A, CLDN14, EOLA1, COA4, NXPE4, FTO, CTAGE11P, CCL13, RHOBTB2,
SLCO2A1, HS6ST1, RNF220, KCNJ5, KCNG1, CST8, CNNM2, C1QTNF3, DAP3, MOK, WNT6, CRTC1, EIF3L, BRINP2, WDR46, GLI2, PCSK6, RB1CC1, SQSTM1, GDF5, ZNF143, SASH1, SCRG1, INPP4A, AGPAT3,
ST8SIA5, AIRE, THBS3, STIM1, PEF1, APOBEC2, IRAK4, MLX, RAB11FIP3, KHDRBS2, RGS7, ELP6, ADAMTS13, CATSPERZ, ZIC3, RENBP, VPS53, YJU2, APAF1, PIN4, TM2D1, PLXNA2, SLC25A4, FAAP24, TRADD,
RAB3D, PPP1R10, RANGAP1, CACFD1, SORBS2, CABP5, KCNS1, CCPG1, PHLDB1, P2RX2, IFT122, HOXC8, FCN2, TMEM53, DRD5, WDR7, RAB35, RUSC2, DNAJA4, EMX1, MRPL40, TSPAN1, WIZ, XPNPEP3, CARD14,
PDE6G, MBOAT7, AUP1, CTLA4, RPS24, QSOX1, OR10H2, CCNA1, MYL6, KLF12, HTR1A, KANK1, PRP4K, ALX1, H2BC12L, DERL2, GABRB2, FLNB, WWP2, IFRD2, CALM3, SIAH1, CD80, MYT1, GDAP2,
DNAJC6, HSPD1, EIF5A, PLXNB3, HMGN5, ATP4B, MVK, SYNGR4, SOX18, ZNF589, PANX1, OCLN, SPON2, RPS15, FLT4, PDHX, ACTR1A, KCNQ2, LAX1, TRAPPC9, PPP2R5A, GLRA2, DLEC1, FGF17, ISG20L2

Down-regulated or lower (300):
DEFB126, EXOG, SPRED2, PSMD8, OR7E19P, FAM66D, LOC100288594, PCNA, PATJ, KCNC2, CDC45, PGRMC1, MORF4L1, CCDC93, OR2F2, ASB1, FAM215A, SKAP1, PRDM16, GPR45, TRAPPC3, GPR107, ITGB5, ATP11A, RAD9A,
MIOS, PDCD1, SURF2, BTN3A2, RBM15B, DONSON, NEUROD4, PRM1, LOC646934, FBXO22, SLC6A5, PCNX2, NPHP1, SLC25A23, ZNF639, ADAM7, DMD, NMUR1, KCNJ9, ANKRD26, SLC4A5, MSH3, TGM2, LOC100128640, SMAD2,
C2CD5, PIK3C2G, RBCK1, PCDHGA11, CT55, GATA3, H2BC13, SMIM2, LRRC20, RPS23, TNP1, MYCBP2, RAMP2, ADRB3, CREB1, PTPRA, HCG4, CACTIN, GIPR, LAGE3, AFF1, FOXP3, LMTK2, NDUFA10, CYP2R1,
LOC400084, RPL41, RPS13, TONSL, GPX5, LHPP, BIRC2, TMEM259, IPO4, SPCS3, BAZ2A, CCDC86, F2RL3, ZNF174, NDUFB11, RPL39, CLASP1, CDC42, MRPS34, CAVIN2, MAP3K9, LIMD1, FAM186A, KIF24, ZNF22,
NPDC1, DNAH3, EEF1A1, NPPA, FOXL1, WDR62, WDR4, TADA2A, SNAP91, UBASH3A, AMDHD2, SLC29A2, HMGA2, CIRBP, NAAA, CAND2, RPS27A, TNP2, MNX1, LRRC41, STEAP1B, HOXD12, METTL25B, RPL21, TNPO2,
FGF18, ZIC4, C10orf88, TYMS, SYT1, STMN1, SLURP1, ARAP3, RPS29, CALCRL, TBC1D8B, CLDN9, RPL11, DMTN, C1orf21, RUNX1T1, APC2, CXXC4, ATG14, MTNR1B, FANCG, PPP2CA, GATA2, PCDHA2, ACIN1,
LCAT, PGK2, PPIH, KRI1, TREH, MMD, PFKFB2, PPP3CC, RNF216, BNIP1, SCN9A, UPK3A, AVP, SRSF9, ZNRD2, TIMM9, RNASE4, ADGRL3, PTGDR, ASCC1, LOC441601, TMPRSS11E, LOC284244, PAQR3, FZR1,
SEPTIN6, OGG1, TRPC3, RPN1, STUB1, ZFR2, ITGA7, EEF2KMT, AMOT, EIF4B, NPTXR, ALDH1A2, TIMELESS, DSPP, PCMT1, ZNF281, TEX28, TPRA1, DERA, FABP7, CIC, ZNHIT3, TCL6, THOP1, SHPK,
NUFIP1, HMCES, MEG3, TLR4, LIPE, FAM86C1P, POU3F1, SOX1, GNPDA1, PPIG, ZNF107, TMX4, BCAS1, SUZ12, SHH, C1orf216, CYB5R2, ARMCX5, RPS10, RNLS, PDS5B, SLC24A3, MIF, MKKS, SP140,
ENOSF1, CT62, KSR1, CRYBG2, DEFA5, ROS1, PRPF40A, EPM2A, ANKRD40CL, TMEM260, HNRNPC, UNC119B, ADAP1, LYRM4, IQCH, C1QL1, RPL32, PPP1R8, CDC25A, UBR4, TRGV5, ATIC, IGFBP6, IL36R, EIF4G1,
GP1BA, DBR1, PYGO1, TCP10L, SHANK2, COX7C, MEFV, PAIP2B, MALT1, LBR, CYP19A1, IDH1, SKP2, E2F6, LIMK1, RFPL2, LRRC8E, PALS2, HEMK2, POLRMT, KLHL23, PPWD1, OR7E24, KPNA3, ETV4,
SPEN, CD164, SARDH, ARHGEF3, ADNP2, GMNN, DEFA6, ADARB1, LATS1, PRKACG, NDUFAF5, LIPC, GCFC2, POU4F2, POU6F1, SPATA1, CYP2D6, GRID2, LINC00472, NKX6-1, NUP188, SNRPB2, SRRM1, HIF1AN, MAP4K1
